Gene set: CRCGN014_HEPG2_24H:K13
Species: Homo sapiens
Database: Harmonizome dataset Carcinogenome Chemical Perturbation Carcinogenicity Signatures
Description: clofibrate 21.73 um perturbation at 24 h in HEPG2 (Carcinogenome)
Set type: small molecule perturbation
Association: gene-small molecule perturbation associations by differential expression of gene following small molecule perturbation
Measurement: gene expression by L1000 assay

Increased expression (1000):
IL1B INPP4B P4HTM RPP38 CARMIL1 MYLK EGF HOXA10 SMIM40 NR3C1 EPHB2 MAPKAPK5 CCL2 PPARG HDGFL3 RPL39L GATA3 HERC6 RXYLT1 MOK TESMIN MAP7 SPTA1 VPS28 NMU
CCN3 LCN2 CD72 RRS1 EPB42 LAGE3 GNAT3 ST3GAL5 IKZF1 NANOS3 KLHL21 CXCR2 PRKAG2 MCOLN1 ZNF506 CAPN1 BCL7B CPA4 MAMLD1 DENND2D LGSN GYPE BTK RHCE C2CD2
TSPO2 HOXA1 GPR18 BDKRB2 CD19 MMP2 VPREB3 TCIM MAGEC1 SP140 E2F2 INPP5D RELB ZIC4 SLC25A12 CCNA1 FOXD2 STK10 FBXO40 SLC22A4 VAV3 BACE2 SLC16A4 TFCP2L1 LMAN1L
RASL12 SPATA31A3 ADIRF TREM1 HLA-DRA RHD POU3F4 KLF1 H2AJ TGFB3 KCND1 AHSP MAGEA11 DNM1 GYPB HOXB9 PDZD7 STK32B BZW2 PPBP ALAS2 PLA2R1 AMHR2 COPZ2 GFI1B
ARHGAP4 SIM1 HLA-DMA CRTAP PNKP CD37 TAC4 CXCL2 SIRT3 SBSPON AFF3 BTG2 BLNK NT5M PLCG2 MS4A1 TRIM58 GAL3ST4 CCL1 ABCC5 MACO1 VAV1 JCHAIN HMHB1 TBC1D31
GATA1 POF1B ITK OR7A10 BEST2 HSFX2 TATDN2 ANKS1B GUCA1B FASLG COLQ LRRK1 MPIG6B ADGRF1 RAB40A CASS4 TRIM6-TRIM34 IL10 PF4 MSH4 NFKBIE ADRB2 INSL4 VPREB1 AMBRA1
ZNF507 FSCN2 SLC22A5 LIPE PLCD1 HPSE CIAO3 CD79B AKAP4 APOBEC3F RAB27B JADE2 TRHR TBX4 RHOH ZNF254 TUBAL3 NOTCH1 NSDHL IKZF4 GTF2IRD2B CRYGA KCNAB3 SLCO1C1 IFNA6
GP6 SERPINB7 RCVRN S100A5 PRKX FAM204A PRR5 KAZALD1 PTGDR RASA4 S1PR2 CXCR4 PLS1 LRAT DDHD2 TRIM10 LYN GFPT2 UBE2H TLR7 FOXN1 UCP3 KRTAP2-3 ACOXL KCNA10
NOX3 MTM1 CASP5 SYNRG KLRC4 LMF1 ATG4A INTS3 TNIP3 KRT35 PSORS1C1 SPTLC2 FN3K CA1 PPP1R13B SSX3 KRT12 EBF2 AANAT ACACB SMR3A VPS50 SSX1 PAX4 TCEANC2
PRH1-TAS2R14 ADAM18 CAPN11 YAF2 APLNR NEUROG3 FRK POM121 DOCK5 PARP11 EVC OR1E1 ACP3 SHOX ZBTB3 STEEP1 SLC4A1 COL14A1 TAS2R13 AMDHD2 PAPOLB SASH3 MED31 MAGEB3 NR1H2
BRF2 LPIN2 SMR3B RFX3 SPICE1 QPCTL SPATA17 OCM2 GNAI1 CLCN2 TUBA8 PARD6B GP5 CRX DIO3 CLDN14 NSD3 LOC100996750 CYSLTR1 TAS2R4 AGBL2 OPN1SW FOXD3 CLMN ZNF107
INSL6 GEMIN7 ANKRD7 TMEM156 CHRNE GNAT2 MAGEB1 DEF6 HEMK2 GDF5 CFAP43 CCR7 MCTP2 NR3C2 PYHIN1 ZSCAN16 AIPL1 TRAIP KLRC1 IFT54 QSER1 PHF14 AQP1 PDE9A GALNT8
CCT8L2 RHAG NPY4R2 PRDM9 DHDDS MFSD6 PCDHA2 GNGT2 DOCK10 PDE4B ZNF273 PHAF1 MS4A2 PGGHG TLR3 IL24 SLC13A2 OLAH FGF16 CTBP2 OSBP2 IL17F IFT70A SYBU NEU2
MAGIX DCUN1D1 KCNK13 AIM2 CPLX3 POU6F1 CFAP46 PF4V1 RNLS UNC93B1 NPVF GNRH1 CATSPERG BCO1 NPHP1 LGALS13 CCDC121 FSTL4 SCT TLR6 SHH MAGEB2 EMC10 EPHA3 CLUL1
TIAM1 SDC3 PAX5 PIBF1 FANCF TXK ADAM30 CCDC9 DIAPH3 AOC1 DNAJB2 ERMAP TRPM6 EXOC6B ASCL2 CLIC2 CT55 GTF3C5 H2BC15 SPATA6 GJA9 ZNF141 GRIK4 CYP2R1 FAM135A
ROS1 GRK1 GJA5 SLC18A1 BRWD1 ZBTB6 ZBTB7C HCN4 BTN3A1 IL5 TRPC7 TEX12 LTBP1 HOXA2 OR1A2 KCNJ10 SIGLEC9 LNPEP OR2F2 ANKMY1 EDDM3B IRAK4 SLC27A3 RIN2 PEX12
TFAP2A DRD3 ZNHIT2 LRRC19 SPON1 FAAP24 ZNF557 RGS18 NCR1 TMEM209 PRKCE CHRNB4 CYB5R2 GRIK1 FGFR2 ODAD2 SPIB SIRT4 POU1F1 PDE6A KNL1 NXPE4 ZNF428 SIGLEC8 HAVCR1
HCRTR1 POT1 DEFB126 GPX5 POU6F2 KRTAP1-3 GTPBP10 GNG13 TRAF3 OR1D4 OR2B2 DMTN ADGB SIPA1 CFAP68 ARHGAP15 GPR25 UGT8 HSD11B2 EDNRA EDDM3A SLC52A1 QTRT2 TAL1 ZNF623
CLEC4E NDUFAF5 CMA1 NYX RAC2 VCPIP1 PPEF1 SEC22A LILRB1 CLEC16A TTC39A RSAD2 ADAM21 TEX28 IRF2 SLC9A3 IMPG1 GNRHR IRGC ITGB8 CD86 LBX1 PBXIP1 CNGB3 IFNW1
GPER1 SPACA1 PKLR TLR1 HES2 TNMD OGFRL1 S100G NOVA1 GLRX5 TSC22D4 CASQ1 RBM38 ERCC6 ADIPOQ POM121L2 DOCK2 P2RX3 MCPH1 NPBWR2 KCTD7 KDM4D TBL2 FSHR NRG2
CNTNAP3B FAM53B CIDEA NCKAP1L FOXE3 ATXN2 MILR1 DCUN1D2 ZNF154 KCNJ1 MROH7 HCLS1 KEL B3GALT5 KLK1 EHD1 KERA NLRP1 SH3TC2 TASL PCDHGA11 STAC ZNF442 KLHL36 POU2AF1
IL26 ADGRD2 PIGQ ERV3-1-ZNF117 POMZP3 PRKG2 SLC12A1 THSD4 CABP5 RAVER2 JAK3 ZNF81 CCDC82 EFNA2 TIGD6 MRLN C5AR2 NPHS1 CSK ALOXE3 CLCN1 TMEM101 TAS2R9 IL5RA TJP3
GALR2 CNTN1 USP15 IL9 SCRT1 POU3F3 INSRR KLRC3 TRIM13 MCF2 TMEM223 CASP2 OR7A17 FOXB1 ASB4 PIM2 OR11A1 HEBP1 EPB41 SH3BP5 HROB PAQR5 FAABTP DLX6 AIRE
OR10H1 FPGT-TNNI3K FHL5 IFNA5 RBPJL CRYBA4 KCTD17 KLF3 CRHR2 IL16 ZNF140 BTN1A1 KCNH4 CD209 PREX2 DRC9 SLC2A4 SPAG8 JADE3 ADAMTS7 PPARA FUT3 IKZF3 CHD7 ZNHIT1
KIF26B H2BC3 CSF1R GPR132 CDH8 OR3A3 LGALS14 ACADSB SIGLEC1 RPE65 SPATA6L NCF4 OR10H2 TNS1 BCAS1 GIMAP4 RAD21L1 MYO3A MTHFD2L IL21R DTNB SLC6A5 ACTL7B CCKAR ZNF226
PLSCR2 THSD7A EMD WRNIP1 OR2J2 CTAGE1 IFT74 POU2F3 ZNF80 CWH43 MORC1 PCDHB1 PYGM COQ8B ACSL6 SPOCK3 HNF4G SOCS6 NMBR IGF1 TMLHE FFAR3 KCNQ3 OPRPN TSHB
CHRDL1 IFNA1 OLFML1 ZNF343 NPL ZNF711 ADRA1D FGF8 ARHGAP25 PPEF2 MC5R CXCR5 SLC22A3 SLC25A30 CD5L RASGRP2 SCARF1 LY75-CD302 SPO11 MYLK3 OR7C1 PDZRN4 GRK4 RXFP3 FOXO3
LINC02854 ATXN3L ITGAX SNTG2 RPGRIP1L GPT EXTL1 SUV39H2 RASSF9 AMPD1 CCR8 ZNF358 HLA-DOA AGBL3 MLNR E2F5 ZBTB33 CD2 ELOA2 MAGEC3 HOXD13 ACKR2 KCNJ13 FOXC1 OPA3
SAMD9 GPR171 TSGA10 TLX1 SCN11A ZNF3 GRAMD1C SPATA31C1 CSN1S1 GABRQ P2RX1 GABRG3 KCNE1 TAS2R16 PIGF LCOR CCDC28B HID1 GABRR1 THBS4 TCF15 CRYBA1 ADORA3 MYH1 TNNT3
VWA7 CCL24 ADGRB2 CFAP44 SSX5 ZNF157 ZPBP OR2H2 ATP7A CSGALNACT1 SLC39A9 CD22 PTP4A3 GPR68 HS3ST3B1 ZNF674 MMP3 IL36A LILRA5 LINC02210-CRHR1 DCAF13 ANK1 NTN3 IFNA8 HHLA2
FGF23 UPK1A CRISP1 HMGN5 TNFRSF9 PRDM13 PPP4R3A OR10C1 UNKL CNGB1 EML2 KRTAP5-3 BTBD7 IKZF2 SLC34A1 KCNIP2 LGI2 DDX4 PSTPIP1 MTNR1A OMP KAT6A PRR5L GPR27 TFEB
SNAP25 TERF2 SYTL3 DHRS7B PRND KCNQ4 CXCL13 SZT2 MTRF1 GHRHR GPR65 SLC25A31 GLRA1 EPB41L4A LOC102724428 DDX52 PITPNM3 EMILIN2 RGS9BP ARL15 EHF WDR25 CCDC88C PTPN6 IRF4
SCN4A ZNF613 CELSR1 LGALS12 PRDM5 CEP97 ADPRH GABRR2 MUC4 CDH9 P3H4 ONECUT1 CIITA TAS2R3 ACR WDR33 PVRIG ZNF492 PHLPP1 PPIAL4H MRC2 GIMAP5 PPARGC1B H2BC14 ZAP70
NPPA MMP27 ZNF804A PGPEP1 PPP4R4 NDOR1 XCR1 LOC102725023 CMKLR1 AXL BCL2L14 NPR1 GSG1 GLP1R CHRM2 OLFM4 FLT3LG GSC2 ZNF675 KLHL27 LOC124903372 USH2A VDR NOL3 IL13
AKAP3 NME8 ZBTB7B OR2B6 IFNA2 CYLC2 CASR SYTL2 ZSCAN2 WIPF1 PYY ADGRE5 ST8SIA5 CEP41 N4BP3 OPRM1 NANOS2 ZNF185 JRKL DEPDC5 MSTN NGB MROH9 PDE6C PURG
CCDC7 FBXW10B PDE6H CRYZL1 CYTIP EYA1 KIF24 LRRC31 ZNF460 IL2RA PTPN20 PCDHA10 ZFP36 GLRA3 TBCCD1 SSTR1 KCNC4 TRIM56 CIRSR SSTR4 DHRS11 ATG10 MAN2B2 ADCY10 EYA3
MARCHF2 ADAP2 ZEB2 LAPTM5 TAS2R7 QTMAN OLIG2 PRSS3 CDH20 SLC22A13 CCL8 INSL5 MARF1 OR2J3 ONECUT2 BTC GUCY2F OXCT2 CDY1 NDNF SENP2 SLC5A2 NRDE2 MKLN1 SRI
TNFRSF25 ZNF212 SLC5A12 CD247 ASMT CCDC144A GPR85 KRTAP9-9 ADRA1A VPS13D AAGAB CD226 ADRA2C CD3E NKX2-5 HRH4 HOXB8 SCN1B NSUN7 CXCR6 TDRKH NEUROG1 YIPF2 MAPK4 FAM90A1
TTC21B TMSB4Y MUC13 TLK1 SLC24A4 MXD1 TNFRSF13B NLRP2 SRD5A3 BMP1 TCL1A C1QTNF3 PACSIN3 FUCA1 CHRNA4 SEMA7A PRKN GFRA2 CDX4 MTMR7 AP4E1 ADARB2 HPSE2 SLC16A8 PYCR3
CDH12 MYH4 GRIN2B PRMT8 ECE1 USP53 OMD ZCWPW1 UBQLN3 BMP2K RRP8 DCAF17 LHX6 SAXO6 LGR4 ZNF440 CKMT2 CELA2B CSPP1 TMEM8B MEOX1 EPB41L3 CHAD ZNF260 CACNA1E

Decreased expression (578):
C2CD5, KDM3A, MRPS2, RPS4Y1, PGAM4, NUP85, LPGAT1, FBXL12, IARS2, YME1L1, SLC7A5, THAP11, TSPAN4, ACOT9, RPIA, PCCB, CALM3, DUSP6, TLCD3A, ADI1, TIMM9, ITFG1, USP6NL, TRIB3, SLC5A6,
MRPS7, NOL11, ARFIP2, SMNDC1, CCDC86, IFRD2, PLK1, VAT1, ZW10, ENOPH1, CNDP2, ZMIZ1, LDHD, GDF15, MAP2K1, CDC20, DERA, PPP2R3C, DNM1L, TARBP1, P4HA1, HSD17B11, KARS1, PCNA, TOMM70,
STK25, HEATR6, UTP18, RPS6KB1, ITGB1BP1, MRPL3, ADSL, DDX3Y, SACM1L, HEATR1, PUF60, EIF6, DDX47, MRPL58, CSE1L, TENT4A, SARS1, TNFRSF21, COG7, FAIM, FGFR4, DFFA, CASP3, CCP110, LYPLA1,
TES, PTCD3, CTNNAL1, DEK, CCT7, CASC3, SAE1, PPP2R5E, NME1, RRP12, MMS19, MRTO4, PEG3, TOR1A, GOLGA8A, APRT, CCT5, MACF1, MTR, ERO1A, SLC25A24, GBE1, MAPK6, SPHK1, GSTM2,
MAGED4B, DHX16, WDR12, CENPT, SNX17, ISOC1, GNPAT, PLOD2, AHCY, AK4, CAPZA1, PSMA5, PSMB10, DDX50, WDR77, RBM39, HDHD5, ETFA, CMC2, WARS1, REXO4, HRAS, RRP9, MEA1, VKORC1,
GNAS, CTNNBL1, ARID5B, GOLGA8N, SPRY4, NDUFS2, GET3, NAE1, ACOT8, MAPK13, ANXA5, PTS, DPH2, MTREX, PLS3, PFKP, PTTG1, PRDX4, SDC2, GTPBP8, NISCH, GRPEL1, PGK1, PIK3R4, TFRC,
CDC25B, EIF4H, CPSF4, MRPS22, SPDEF, PFDN2, NID1, EMC8, UCHL3, RNPEP, WASF1, AIMP2, SUMO4, UCK2, ANAPC1, NHERF1, ALDH9A1, COMMD1, ABCE1, SHMT2, CIRBP, TEAD4, PTPRK, GRB2, CHMP4B,
IMPA1, MTCH1, MUC6, PRKCQ, HMG20B, EIF3CL, ENO2, CHEK1, APOB, CIAO2B, RPL29, ICE1, LAD1, CCT3, PEPD, GSDME, PTDSS1, VTA1, DPYSL2, LAP3, PPRC1, C1QBP, ARMC6, PIEZO1, PSMC5,
NOP10, XRCC6, PLIN2, CAP1, MTHFD1, RPS29, TOPBP1, SLC25A6, PSMA3, ARHGDIA, TEX2, RPF1, NTF3, SKIC2, KANSL1, DNAJC13, BNC2, PPT1, PBX1, YARS1, KRT8, SRSF6, CYB5R3, H2AZ1, JPT1,
CCT4, LGALS1, LGMN, SLC39A14, RARS1, RAB5IF, SPCS1, IST1, GSK3B, IPO4, APEH, TM9SF3, TRAPPC4, DHX38, PRPSAP1, SPAG4, PMPCA, COPS4, HARS1, VAC14, NFRKB, UTP6, CCNC, ATP6V0B, TCTN1,
TTLL12, CERT1, TMEM214, DDX1, PRNP, NMT1, SEH1L, FANCG, DBI, PPFIA4, AMOTL2, FOXM1, DHX35, VPS4A, NPIPB5, ENO1, RPL39, FUT1, RPL37, CCND3, THOC7, FRS2, CCNB1, ANXA6, INPP1,
SPON2, SLC38A2, ADISSP, CERS2, PSMD6, DDX5, TMEM45A, GAMT, NR0B2, PPP1R14B, LRRC40, TMEM123, GTF2E2, SEC61G, TOR1AIP1, SEC24B, SAP30BP, GOLGA8F, TPM4, ENTR1, CASK, TICAM1, BYSL, ARL6IP1, MRPL34,
WBP2, ZBTB38, MANBA, SOAT2, NME2, THOP1, TIPRL, MVP, HSPA5, HSD17B10, VCP, CFDP1, INSIG2, ERLIN1, DYNC1I2, ACAA1, BCKDK, G3BP2, ELMO2, MPHOSPH6, TIMM10, TOMM34, FEN1, TUBB4B, PCID2,
SUCLG2, H2BC21, APLP2, RPS17, SF3B4, DCPS, SCFD1, SLC47A1, TOMM20, FAM216A, G3BP1, VDAC1, RAB23, NDUFA9, POGLUT2, FDX1, NOC3L, RPL30, IGSF3, PSMC6, ARCN1, ANXA4, PKIG, NPTN, GTF2A2,
CARS1, MRPL9, GNG10, KLF11, SUPT16H, HDAC1, KIFBP, ATXN1, SLC25A32, AKT1, GGA3, GNL3, RTCB, PPM1D, EEF1B2, FN1, POGK, KPNA2, HACD2, NME7, EMC6, NAT9, VANGL1, DHX40, DPM1,
POLR2E, YWHAB, HEXB, BUB1B, APOA1, VOPP1, DHPS, RPS5, ZNF32, RFC2, EIF3B, CUEDC2, TOMM40, INHBE, DDX39A, PSMB2, ASRGL1, USP6, DNAAF5, RPP30, NIT2, STMN2, RNF187, RPL21, RUSC1,
PAPSS2, FNDC3B, NUP54, TARS2, RNF103-CHMP3, CERS6, SPRY2, SMURF2, STAU1, POLR1A, AHSG, SDAD1, PDZD2, LRRC59, CFAP20, INTS13, PUM3, PODXL, APOA2, RPS13, UBE2V2, EIF4A1, ERCC3, IER5, RABGGTB,
APMAP, CALCOCO2, PTEN, SGTA, NTAN1, SMYD2, MYCBP2, HNRNPF, RPL26L1, PLOD1, GKN1, CXADR, ITIH2, TMSB10, RSU1, BABAM2, UBA52, ARF3, TMX1, TBCB, SEC16A, ADM, TIMM8B, CELSR3, CTSA,
MELK, SF3B1, NRIP1, IPO5, PSMA4, RALA, PDHB, GARS1, UTP25, RPS4X, NOL7, RPL18, TRIAP1, COX17, CDK4, PLEKHA1, S100A10, PRMT5, TRAPPC2L, PRPF8, GFOD1, CEBPB, DBR1, ATP6V1D, ACTMAP,
PPP1R26, SNTB2, ZDHHC7, HAUS7, HS2ST1, REEP1, TULP3, NDUFA13, SRMS, TRIP13, TEX10, RPS10, LEFTY2, RIPK4, PALM2AKAP2, DHX30, LDHA, DDX39B, RECQL, MAGI1, IQGAP1, PHLDA3, AAMP, PSMD2, SLC25A36,
SAMHD1, ANXA10, DDX46, HOOK2, IMPDH2, SLC4A2, CALD1, PPP2CA, MTCH2, EIF1, NIP7, AP1G1, RAB33A, ACTR3, AKR1A1, GYG1, ASGR2, IMMT, SMG8, RPL27, ORM2, ACTN1, RBFOX2, CYB561D2, RPL3,
PABPC1, SNRPD3, ATP1A4, CCT8, SRSF7, LCMT1, ATP5PD, DCX, WDR3, DMAC2, CCDC92, MRPL23, IMP4, RPL7A, RPS23, ATP6V1G1, BTBD1, PRP4K, HNRNPDL, PTPRA, SLC2A10, HAX1, HTATSF1, RRAGA, SNRPC,
BEX2, ESYT1, PNO1, RPL12, RANGAP1, ENY2, HYOU1, RPS27L, EIF2B4, PDF, SYNCRIP, EEF2, POLR1G, AMBP, YARS2, TARS1, TPR, ABCF3, NANOG, SEC23A, LRRC47, NCAPG2, PFDN1, RPL32, GNB5,
SNRPB, FTSJ1, MDH1
